# RWJ 50271

Organism: Homo sapiens
Source: Harmonizome dataset DeepCoverMOA Drug Mechanisms of Action
Set type: drug perturbation
Association: gene-small molecule associations by differential expression of gene following small molecule perturbation
Measurement: protein expression by mass spectrometry

High expression (98):
ITGA1 CKM PKLR VAV1 NRP1 PRELID3B EPB41L1 FANCE MT2A TCTN3 ALPK3 RPGR CORO2B TTLL4 HIPK1 TASP1 MT1E FAM219B TP73 PLIN2 TRAK2 SASH1 CYP24A1 MARCHF7 KDM4D
LMX1B CYBA NT5E MT1X ZNF436 FLCN RASA4 UQCC6 PROSER3 CYP4V2 UBR7 H1-4 CRCP MT1F MT1L AEN CERK DGKD ZNF669 AREG CST6 KLK7 FAU TAF9B SELENOW
DKK1 ASAP2 CPA4 ESYT2 XRCC2 SLC25A39 ADAM19 TINAGL1 ABCD4 TNFRSF6B ARHGEF4 WDR24 H3C1 CDKN1A GPATCH2L CHCHD2P9 GTF3C6 UPP1 RCOR1 CDK2AP1 NDE1 DCLRE1B KDM4C H1-0 TRMO
H1-2 SNRK ACP6 IGF1R RPP25 MCPH1 FAM171B MFAP3L AHR PTBP2 RABAC1 PLAUR ZBED5 DDB2 ODC1 DRC4 TSPAN5 XBP1 NDEL1 RPL11 LENG9 ARHGAP39 ACTR3B

Low expression (100):
UNC93B1, CYP1A1, SAT2, CCT6B, LGALSL, ADGRF1, GALNT5, FGFBP1, FDFT1, FGB, OSGIN1, C5, CEMIP, ADCY9, ABHD3, VSIR, HMGCR, RNF19A, GLI2, KSR2, IFIT1, AP5S1, RPGRIP1L, FBXW2, AVEN,
NCAM1, SQLE, TET2, ITGA7, TECPR2, MPV17, HMGCS1, FBXO33, SEC14L1, UBE2L6, CALD1, PIWIL2, ELL3, NFKBIA, LPIN1, ALMS1, PER2, CCDC73, LZTS1, ALDH1A3, PHF1, SLC26A11, RASSF2, HACE1, RNF220,
DESI2, SREBF2, MSMO1, FAM241B, CDC26, HGH1, MYL3, RAB40C, MYL6, IDI1, GRAMD2B, CDK6, ABTB3, ELF3, CORO2A, UBE2G2, ZBTB12, CTDNEP1, SC5D, DAPK2, SUCO, LRP6, NDFIP2, STARD4, TCP11L1,
ZNF808, MRC2, ZNF503, FCHO1, ATP8B1, MCEE, GCSH, TMEM64, FAM177A1, ANGPTL4, UNKL, LIMCH1, SLC27A3, PACS2, OSMR, SCAPER, POLR2J, RHBDF1, NME6, FN1, FBXO3, LRRK1, TYRO3, MCL1, ARL4A

Link: https://pubchem.ncbi.nlm.nih.gov/compound/9953357
